# CPC004 PC3 6H-thiorphan-10.0

Organism: Homo sapiens
Source: Enrichr library LINCS L1000 Chem Pert
Set type: genes differentially expressed after treatment with a drug or compound
Resource: https://clue.io/

Up-regulated or higher (14):
- ZWILCH (zwilch kinetochore protein)
- PLSCR2 (phospholipid scramblase 2)
- PIP (prolactin induced protein)
- RFX1 (regulatory factor X1)
- APMAP (adipocyte plasma membrane associated protein)
- NPR2 (natriuretic peptide receptor 2)
- AKAP13 (A-kinase anchoring protein 13)
- CDC14B (cell division cycle 14B)
- CEP72 (centrosomal protein 72)
- DCAF11 (DDB1 and CUL4 associated factor 11)
- SERPINB3 (serpin family B member 3)
- TMEM230 (transmembrane protein 230)
- HLA-DRA (major histocompatibility complex, class II, DR alpha)
- ANK2 (ankyrin 2)

Down-regulated or lower (15):
- ADAMTS9 (ADAM metallopeptidase with thrombospondin type 1 motif 9)
- ATP2A3 (ATPase sarcoplasmic/endoplasmic reticulum Ca2+ transporting 3)
- BTBD7 (BTB domain containing 7)
- CLU (clusterin)
- DDR1 (discoidin domain receptor tyrosine kinase 1)
- DNAJC22 (DnaJ heat shock protein family (Hsp40) member C22)
- ELAVL1 (ELAV like RNA binding protein 1)
- ENSA (endosulfine alpha)
- HNRNPH2 (heterogeneous nuclear ribonucleoprotein H2)
- KEAP1 (kelch like ECH associated protein 1)
- MIA2 (MIA SH3 domain ER export factor 2)
- SINHCAF (SIN3-HDAC complex associated factor)
- TRIB1 (tribbles pseudokinase 1)
- TSPAN4 (tetraspanin 4)
- UBE2L6 (ubiquitin conjugating enzyme E2 L6)
